Hypertrophy, Left Ventricular C0149721 rat GSE2116 sample 248
Rattus norvegicus, Enrichr library Disease Perturbations from GEO

Study: GSE2116
Set type: genes differentially expressed in disease samples or models against controls
Resource: http://www.ncbi.nlm.nih.gov/geo/

Up-regulated or higher (287):
Hand2, Pgam1, RT1-CE16, B2m, Vps45, Olr1469, Ywhag, Vamp3, Loxl1, Rps24l7, Slc25a30, Rab1b, Gdi2, Sod2, Pmepa1, Acot2, Actc1, LOC499355, Ly6c, Rpl10, Map3k1, Prkcg, Kcne1, Rpl11, Col3a1,
Gabarapl2, Il2rb, Rpsa, Ctsb, Oaz1, Actg1, Glul, Csde1, Rt1-ec2, Ccnd2, Rps25, Nr4a1, Dcn, Mgp, Rps4x, LOC100361879, Sult1a1, Tnni3, Ftl1, Ndufv3, Arpc5l, Rpl24, RGD1562409, Fabp6, Dars1,
Gpx3, Emp1, Hspb6, Ubb, Kif13a, Prdx1, Ctsl, Csnk1a1, mt-Nd1, RT1-Da, Casq2, Selenop, Napa, Hprt1, Acta1, Acadm, Arpc4, Acadl, Vps4a, Or8g20b, Rps11, Ywhah, Cpt1b, Tmod1, Rab5b,
Gna12, Rpl17-ps1, Colq, Dnaja2, Ifitm3, Cpd, Rbpms, Masp1, Rap1b, Slc3a1, Hbbl1, App, Lum, Prdx2, Eef1a1, Actb, Cav1, Cd48, Hsp90aa1, Pea15, Tmem59, mt-Co2, Gstm1, Dynll1, Vim,
Rgcc, Schip1, Tpsb2, Pdha1, Hbb-b1, Maoa, Lpl, Flot1, Tesc, Thbs4, Nexn, Serping1, Mpc1, Nat2, Zfp106, Lyz2, Akip1, Tmed2, Bgn, Sparcl1, Mt2, Col1a1, Slc20a2, Rab12, Polr2f,
Cyc1, C1s, Tmsb4x, Ppp2ca, Cpq, Tmsb10, Ptma, Ptp4a2, Map1lc3a, Tmbim6, Atp5mc2, Cd151, Sod3, Fgf1, Cryab, Ndufa6, Blvra, Rpl27a, mt-Nd5, Eef1g, Adk, Dlat, Ndufb4, Wfdc1, Aqp7,
Cox7a2, Eif4a2, OLR1696, Rps15a, Fkbp1a, Rpl21, Rps6, Rps26, Rps24, Pecam1, Tef, Myo1c, Tcap, mt-Nd2, Vcf1, Cs, Rnase4, Eloc, Btg1, Atp6v1d, Gyg1, mt-Atp6, RT1-A, Xdh, Dad1,
mt-Co1, Atp5po, Cyp2a1, Pigl, Hnrnpab, Col1a2, Cox7a2l, Ppp1r2, Junb, Ola1, Pln, Jup, Ndufs1, Tuba1b, Pitpnb, Pla2g2a, Hspa1a, Fth1, Penk, Gdi1, Klf4, RT1-CE15, Rhoa, Ndrg2, Pkia,
Rpl13a, Cbfb, Pitpna, Pf4, mt-Co3, Stk10, Picalm, Arf4, C1qb, Cox6a2, Creg1, Mt1a, Capg, Map3k12, Cavin3, Csrp3, Rps16, Rpl36, mt-Cytb, Sorbs2, Acot1, Prkar1a, Myl12a, Acox1, Rpl9,
Rps27l, LOC499182, Rhob, Dnpep, Cops7a, Kctd13, Slc6a6, Apoe, mt-Nd4, Tpm1, Me1, Gapdh, Vegfa, Nucb1, Arf1, Chrna1, Fabp3, Coa5, Tmed10, Rpl26, Ndufs6, Gpx1, Rpl18a, Rps15, Uqcc2,
Nppa, Nedd4, Grn, Btg2, Pam, Ywhab, Myl2, Gng5, Tpm4, Eif4g2, Lamc1, Tpt1, Tecr, Psmb8, Ndufc1, Rps14, Eno1, Sh3kbp1, Vps29, Cox5a, Tnnt2, Plat, Ppm1a, Ube2g1, Slc25a26,
Dcaf6, Dab2, Dcaf11, Aldh6a1, Plekho1, Cycs, Rpl31, Med25, Ctss, Sod1, Spock2, Eef2

Down-regulated or lower (313):
Acaa2, Acads, Acadvl, Acox2, Actn2, Ahnak, Ak2, Ak3, Akr1b1, Akr7a2, Alas1, Aldh2, Aldh7a1, Aldoa, Alkbh7, Amd1, Anapc16, Anapc5, Ankrd1, Ap2m1, Aph1a, Aprt, Aqp1, Arf5, Arhgap1,
Asb2, Atg13, Atp1a2, Atp1b1, Atp2a2, Atp5f1a, Atp5f1b, Atp5f1c, Atp5f1d, Atp5f1e, Atp5if1, Atp5mc1, Atp5pb, Atp5pf, Atp6v0a1, Atp6v0c, Atp9b, Bcat2, Bckdha, Bckdhb, Bnip3l, Bsg, C1qbp, C2cd4b, C4b,
Cacna2d1, Calm1, Cav3, Ccng1, Cd36, Cd74, Cdc37, Churc1, Cidea, Ckm, Ckmt2, Clcn3, Cltb, Clu, Cmc2, Cox4i1, Cox6a1, Cox7b, Cox8b, Coxfa4, Cpe, Cpt2, Crip2, Csnk2b, Cst3,
Ctsd, Cuta, Cyp27a1, Ddt, Decr1, Des, Dgat1, Dhrs7c, Diablo, Dkc1, Dlst, Dnaja3, Dnaja4, Dtd1, Dut, Dynlrb1, Ech1, Edf1, Eef1a2, Eif5b, Elob, Fam162a, Fau, Fh, Fhip2b,
Fhl2, Fis1, Flnc, Fmc1, Fxyd1, G0s2, Gaa, Ginm1, Gmpr, Gnai2, Got1, Got2, Gpx4, Gstk1, Gstm2, Gstm7, Hadha, Hadhb, Hagh, HBA1, Hdlbp, Hmbs, Hmga1, Hsd11b1, Hsp90ab1,
Hspa8, Hspb1, Hspe1, Idh2, Igf2r, Iqsec1, Itga7, Itm2b, Jph2, Kank2, Kcnj11, Kcnk3, Klf9, Kyat1, Lamb2, Larp1b, Lbh, Ldb3, Ldhb, Ldhd, Lgals1, Lgals9, Mrps6, LOC100361259, LOC100363434,
Hba-a3, Micos13, RT1-T24-4, LOC687048, Rpl32l3, Map1lc3b, Mapkapk2, Mcrip1, Mdh1, Mfge8, Mgst3, Mims1, Morf4l2, Mrpl11, Mrpl3, Mtarc2, Myh6, Myh7, Myl3, Myl7, Ndrg4, Ndufa3, Ndufa5, Ndufa9, Ndufb10,
Ndufb2, Ndufb3, Ndufb5, Ndufb9, Ndufs7, Ndufs8, Ndufv2, Nenf, Nme2, Nnt, Npm1, Nsfl1c, Nudt4, Nutf2, Pabpc4, Pcca, Pdk2, Pdlim1, Pebp1, Pfkm, Phb2, Pim3, Pkm, Pmpcb, Polr3k,
Pomp, Ppa2, Ppif, Ppp1ca, Ppp2r5a, Prkab1, Prkaca, Psap, Psma7, Psmb1, Psmb5, Psmb6, Psmc3, Psmc5, Psmd1, Psmd11, Psmd2, Psmd4, Psme1, Psme2, Ptgr1, Ptms, Ptov1, Pxmp2, Pygb,
Pygm, Qdpr, Rab11fip3, Rab3a, Rab3b, Rabggtb, Rack1, Rbbp7, Adissp, Dglucy, Cd36l1, Rpl10a, Rpl19, Rpl22, Rpl27, Rpl28, Rpl29, Rpl30, Rpl36al1, Rpl39, Rpl3l, Rpl4, Rpl6, Rpl8, Rplp2,
Rps10, Rps18, Rps2, Rps21, Rps29, Rps3, Rps3a, Rps7, Rps8, Rps9, Rrad, RT1-A2, RT1-Cl, RT1-DMb, S100a1, Scamp2, Scn1b, Sdcbp, Sdha, Slc12a7, Slc16a1, Slc25a3, Slc25a4, Slc25a5, Slc2a4,
Slc35b1, Slc41a3, Slc4a3, Slc6a8, Snn, Snrpd3, Sparc, St3gal5, Suclg1, Sys1, Taf10, Tango2, Tcf4, Tcp11l2, Tep1, Tma7, Tomm6, Tpi1, Trap1, Trim54, Triobp, Tsc22d1, Tspan3, Tspo, Ttc3,
Tuba1c, Tuba4a, Tufm, Txnip, Uba52, Ubc, Ube2j2, Uqcr11, Vcp, Zfand6, Zfp36l1, ZH16, Zranb2
